# MCF7 HESPERADIN 1ΜM 24H

Organism: Homo sapiens
Source: Enrichr library Sciplex Drug Perturbation Signatures 2025
Set type: genes differentially expressed after treatment with a drug or compound
Resource: https://jaspar.elixir.no/

Up-regulated or higher (498):
ABCA5, ACER2, ACTN4, ACTR2, ADAM10, ADAMTS19, ADCY9, AFF4, AHSA1, AKAP13, AKAP8L, ALCAM, ALDH1A2, AMMECR1, ANKRD27, AOPEP, APLP2, APPBP2, ARFGAP1, ARFGEF1, ARHGAP12, ARHGAP32, ARID1B, ARMC10, ARMH3,
ATOSA, ATP2A3, ATP2B4, ATP5MC2, ATP6V0D1, ATP6V1G1, ATP8B1, ATXN1, ATXN2, B4GALT1, BAG1, BASP1, BAZ2A, BCAR1, BCAS3, BCAS4, BCL2, BCL2L1, CAPN7, CCDC149, CCDC170, CCDC186, CCDC90B, CD44, CD63,
CD9, CDC42BPB, CDH18, CDK12, CDK6, CDK8, CENPB, CERS2, CFH, CHD6, CHST15, CLASP2, CLDN3, CLDN4, CLIP1, CLSTN1, CLU, CNDP2, CNKSR3, COBL, COMMD1, COX19, COX6A1, COX6C, CPEB2,
CPEB4, CPNE3, CREBBP, CRKL, CSNK1A1, CSNK2A2, CTNNB1, CTSA, CTSB, CUL3, CYFIP1, CYTH3, DAND5, DARS1, DCAF11, DCAF5, DCBLD2, DCDC2, DDI2, DEGS2, DENND1B, DIP2B, DLG5, DLGAP4, DNAJB6,
DNASE1, DNM2, DRAM1, DSCAM, DTNA, EAPP, EDF1, EEF2, EFCAB14, EFR3A, EHMT1, EIF3E, ELF3, ELOF1, ELOVL5, ELP2, ENSA, EPC1, EPHA6, ERBB3, ERC2, ERV3-1, ESR1, ESYT2, EVL,
EXOC6, FA2H, FAF2, FAM107B, FAM13B, FAM174B, FAR1, FBP1, FBXO11, FCHO2, FERMT2, FGF13, FLNA, FLNB, FNBP1, FOXA1, FOXP1, FRYL, FUT8, FXYD3, FZR1, GAB2, GABPB2, GAN, GATA3,
GBE1, GCH1, GLCCI1, GLRA3, GNB1, GPR107, GPRC5A, GRB2, GRN, GSK3B, GTF2H1, H2AC6, H2BC5, H2BC6, H2BC8, H3C4, HACD1, HADHB, HDLBP, HELZ, HERC1, HERC4, HMGCS1, HS6ST1, HS6ST3,
HSPA1A, HUWE1, HYOU1, IBTK, ICA1, IDI1, IGF1R, ILRUN, INSIG1, INTS6, INTS8, IP6K2, IRS1, ITGB4, JAK2, KAT2B, KAT6B, KDM4B, KDM6A, KHSRP, KIAA0232, KIAA1217, KIF13A, KITLG, KLF12,
KLF6, KPNA4, KRCC1, LAMA4, LARGE1, LARP4B, LASP1, LGR4, LLGL2, LMCD1, LRBA, LRP10, LYPD6, LYPD6B, LYPLA1, MALRD1, MAML3, MAN1A1, MAP3K13, MAP4, MAP4K4, MAPK10, MAPK14, MAPK3, MAPK8,
MAPKAP1, MB21D2, MBOAT1, MBOAT7, MCPH1, MDGA2, MDM2, MED13L, MGLL, MIA3, MLEC, MLPH, MLXIP, MNT, MRPL13, MVD, MXD4, MYL12A, MYL12B, MYL6, MYO16, MYO5A, MYO9A, MYOF, N4BP2L2,
NAALADL2, NAV1, NBEA, NCAM2, NCKAP5, NCOA1, NCOA2, NCOA3, NCOR2, NDUFB9, NECAB1, NECTIN2, NEDD9, NFAT5, NGLY1, NKTR, NMD3, NOCT, NOS1AP, NOTCH3, NQO1, NR1D2, NR3C1, NRCAM, NUCB2,
NUFIP2, NXNL2, OGFR, OSBPL10, PARD6B, PATJ, PAWR, PBX1, PCGF3, PCMTD1, PDCD4, PDE4C, PDE7A, PDLIM5, PDZRN3, PEDS1, PGCKA1, PHAX, PHC3, PI4KA, PI4KB, PIAS1, PICALM, PIKFYVE, PITPNC1,
PKIB, PLD3, PLEC, PLEKHA6, PLEKHA7, PLIN3, PMS2, PNKD, PNPLA8, POLR1D, PPM1D, PPP2R5A, PPP6C, PPP6R3, PREX1, PRKAR1A, PRKX, PRRC2B, PRSS23, PSD3, PTMS, PTPN13, PTPRG, PUF60, QSOX1,
R3HCC1L, RAB11FIP1, RAB18, RAB6A, RABEP1, RACK1, RANBP9, RAP1A, RAPGEF2, RBL2, RBM4, RBMS1, RC3H2, REPS1, RETREG3, RGS22, RGS6, RHOA, RHOD, RNASET2, RNF115, ROCK2, RPL14, RPL28, RPL29,
RPL32, RPL35, RPS11, RPS17, RPS24, RPS3, RPS5, RPS6KA2, RPS6KA3, RPS6KB1, RPS9, RSF1, RSL24D1, RYBP, S100A10, S100A13, S100A14, SAMD12, SCAP, SCFD1, SECISBP2L, SELENOT, SEM1, SERINC5, SETD5,
SF3B2, SFTPA2, SGCG, SGMS1, SIAH2, SLC12A2, SLC19A2, SLC26A2, SLC35D2, SLC35E2B, SLC35F5, SLC38A1, SLC39A6, SLC7A2, SLC7A5, SMIM14, SMURF1, SND1, SNX24, SOS2, SP3, SPAG9, SPATS2L, SPINT1, SPINT2,
SPOPL, SPTSSB, SREBF2, SRGAP1, SRSF4, SSBP2, ST3GAL1, ST8SIA4, STARD10, STARD13, STC2, STRBP, STX12, STYXL1, SVIL, SYAP1, SYDE2, SYTL4, TAF12, TAF15, TAOK3, TBC1D14, TBC1D9, TBK1, TCF25,
TENM3, TEP1, TET3, TFF3, TFPI, THOC7, THRB, THSD4, TIMP3, TJP1, TMBIM6, TMCC1, TMED3, TMEM117, TMEM150C, TMEM184B, TMEM87B, TMF1, TNFRSF11B, TNIP1, TOB1, TOM1L1, TOX4, TPI1, TPM1,
TPT1, TRAK2, TRIM33, TSC1, TSC22D2, TSC22D3, TUBA1C, TXNRD1, UBE2E2, UBE2H, UBR5, UBXN4, UGCG, UGT2B15, UNC13B, UPK2, URGCP, USP20, USP25, USP48, VCPIP1, VPS13C, VPS9D1, WDR37, WDR7,
WDR70, WIPF1, WSB1, WWC3, WWP1, WWTR1, XPR1, ZBTB10, ZC3HAV1, ZDHHC17, ZFAND3, ZFAND6, ZFHX3, ZKSCAN1, ZMYM2, ZNF107, ZNF146, ZNF335, ZNF429, ZNF461, ZNF75D, ZNFX1, ZNRF1

Down-regulated or lower (498):
ABAT, ABCA12, ABHD12, ABHD3, ABI2, ACACA, ACIN1, ACSL3, ADAR, ADCY1, ADGRV1, ADIPOR2, AGAP1, AGO2, AGPAT3, AGR2, AKAP9, ANAPC5, ANKRD11, ANKRD23, ANLN, ANO10, ANP32B, ANXA2, APBB2,
AREG, ARHGAP35, ARID1A, ARPC2, ARSG, ARTN, ASAP2, ASH1L, ASPM, ASXL2, ATAD2, ATAD2B, ATAD5, ATOX1, ATP1A4, ATP2A2, ATP2B1, ATXN7L1, AURKA, AURKAIP1, AUTS2, BARD1, BAZ1B, BCAS1, BDP1,
BIRC6, BMP7, BPTF, BRCA1, BRCA2, BRI3BP, BRIP1, CA12, CADPS2, CALM1, CALM2, CALR, CANX, CAPZB, CCDC7, CCND1, CCSER1, CCT3, CDC42SE2, CDT1, CDV3, CENPF, CENPP, CEP128, CEP350,
CERCAM, CERS6, CFDP1, CHCHD3, CHD4, CHD9, CHLSN, CKAP4, CKAP5, CLASP1, CLIC4, CLTC, COL18A1, COX8A, CPA6, CRK, CSDE1, CSTPP1, CTNND2, CTSD, CUX1, CYP20A1, D2HGDH, DAAM1, DCAF7,
DDB2, DDX17, DDX24, DDX56, DDX6, DEK, DEPDC1B, DHDDS, DHTKD1, DIAPH1, DLG1, DLGAP5, DNAJC5, DNM1L, DNMBP, DOCK1, DSG2, DSPP, DTNBP1, DYNC1H1, E2F3, ECE1, EEA1, EFNA5, EIF2AK2,
EIF3B, EIF3H, EIF4B, EIF4G1, EIF4G3, ELF2, EML4, EMP2, ENAH, ENO1, ENOSF1, EPB41L2, EPCAM, EPHA4, FAF1, FAM193A, FANCA, FANCC, FANCD2, FANCI, FANCM, FBXW8, FCHSD2, FGF12, FKBP4,
FNDC10, FOXM1, GALNT6, GAPDH, GART, GDI2, GFRA1, GGA2, GINS1, GIPC1, GNAQ, GNGT1, GPC6, GPD2, GREB1, GRHL2, GRTP1, GSE1, GSPT1, GSTCD, GTF2I, GTF2IRD1, GTF3C1, H1-10, H3-3B,
HACD2, HDGF, HECTD4, HELLS, HIP1, HLCS, HMCN1, HMGB1, HMGN1, HNRNPA1, HNRNPA2B1, HNRNPF, HP1BP3, HSP90AA1, HSP90B1, HSPA8, HSPB1, HSPD1, IARS1, IDH2, IFI27, IFI6, IFITM3, IGFBP5, ILF3,
IMMP2L, INPP4B, IPO9, IQGAP1, ISG15, ITPK1, ITPRID2, JARID2, KCNMA1, KDELR1, KDM2B, KDM5A, KIAA1671, KIF4A, KPNB1, KRIT1, KRT19, KRT8, KTN1, KYNU, LARP1, LDLR, LDLRAD3, LDLRAD4, LGALS3BP,
LIMS1, LIN52, LMBR1, LMNB1, LONRF2, LRIF1, LRMDA, LRP1B, LRPPRC, LY6E, MACROD2, MAGI3, MAP3K1, MAP3K20, MAPK6, MAPK9, MARK3, MAST4, MBNL1, MCM6, MECOM, MED12L, MED27, METTL2A, MGAT5,
MICU1, MIS18BP1, MKI67, MMS22L, MORF4L1, MPHOSPH9, MPP2, MREG, MROH1, MRTFA, MSH2, MSI2, MTCL2, MTG2, MTHFD1, MTHFD1L, MTR, MUC16, MUSK, MYBL2, MYO5C, NALF1, NCAPG2, NCOA6, NCOR1,
NEBL, NEO1, NF1, NFATC2, NFATC2IP, NFIB, NHS, NINL, NME1, NPDC1, NPNT, NR2C2, NR2F2, NRBP1, NRG3, NSD1, NSD2, NSMCE2, NTN1, NUCKS1, NUDCD3, NUMA1, NUP153, NUP155, NUP210,
NUSAP1, OGA, OSBPL8, PA2G4, PARN, PBX3, PCSK6, PDE8A, PDIA6, PDS5A, PHIP, PHTF1, PKM, PLCG1, PLK2, PLXDC2, PMEPA1, POLA2, POLK, POLR1A, POTEF, PPDPF, PPFIA1, PPIA, PPM1G,
PPP1CA, PPP1R12A, PPP1R13B, PRKACB, PRKCA, PRKDC, PRPF8, PRR11, PSMA7, PSMC5, PTBP3, PTGES3, PTK2, PTPRA, PTPRE, RAB10, RAB11FIP3, RAB31, RAB7A, RABL6, RAD51B, RAD51C, RANBP17, RANGAP1, RASAL2,
RBFOX2, RBM25, RBM3, RBM39, RCOR1, RERG, RFWD3, RGS3, RHOBTB3, RMND5B, RNASE3, RNF168, RNF213, RNF216, RNF24, RPL23A, RPL7A, RPS19, RPS27, RPS6, RPS7, RPS8, RPTOR, RREB1, RTN4,
SACK1B, SAMD1, SART1, SASH1, SCCPDH, SCD, SCLT1, SCMH1, SCUBE2, SDK1, SEMA3C, SEPTIN9, SERPINA3, SET, SF3B3, SH3GLB2, SIDT1, SIN3A, SIPA1L3, SKA2, SKIL, SLC25A29, SLC25A43, SLC25A5, SLC31A1,
SLC37A1, SLCO3A1, SMAD3, SMC4, SMCHD1, SMG1, SMIM44, SMYD3, SNRPB, SPATS2, SPIDR, SPIRE1, SPTLC2, SRBD1, SREBF1, ST6GALNAC2, STMN1, STX8, SUCO, SULF2, SUPT16H, SUSD6, SYNE2, SYNGAP1, SYTL2,
SZRD1, TACC3, TANC2, TANK, TAX1BP1, TBC1D5, TCOF1, TENT2, TET2, TFF1, TGOLN2, THBS1, TIAM1, TLK2, TM9SF4, TMEM164, TMEM245, TMPO, TNPO1, TNRC6B, TOM1L2, TOP2A, TPD52L1, TPD52L2, TPM4,
TPR, TPX2, TRAF3, TRIM24, TRIM25, TRIM37, TRIP12, TRPM7, TRPS1, TRRAP, TSEN2, TTC3, TTF2, TUBA1B, TUBB, TUBD1, UACA, UBTF, UIMC1, URI1, USP34, USP37, USP6NL, UTP18, UTRN,
VAPB, VCL, VMP1, VPS72, WAPL, WDFY2, WDHD1, WDR33, WWC1, WWOX, XPO1, XPO7, XRCC5, YWHAE, YWHAQ, ZBTB4, ZC3H18, ZFR, ZMYM4, ZMYND8, ZNF652, ZNF804B, ZRANB3
